Organism: Homo sapiens
Source: Harmonizome dataset LINCS L1000 CMAP CRISPR Knockout Consensus Signatures
Set type: gene perturbation
Association: gene-gene associations by differential expression of gene A following perturbation of gene B
Measurement: gene expression by L1000 assay

Increased expression (249):
SRC, DNAJA3, GABRP, IFI27, LTF, DKK1, RNF167, FXYD3, TNFSF10, S100A7, BAMBI, MYBPC1, CRYAB, HOPX, HPGD, LGALS3BP, TACSTD2, MMP7, KRT14, FABP7, SERPINB2, SLC4A4, CCL5, ATF3, KYNU,
AK4, TFPI, ABCA8, IFI44L, TIMP3, EIF5A, C3, ISG15, SERPINB5, KRT5, CAPG, HNMT, TMED9, PIGP, ADH1B, ACTA2, PHLDA1, CD59, NUDT9, MALL, PRMT1, SELL, CXCL12, TCTA, BCL2A1,
GPRC5A, IL1RN, COG7, LGALS13, MIA, DMD, MAL, KRT17, MAFF, CEACAM1, USP18, DIPK1A, LCP1, AQP3, NR2F2, KRT15, CTSH, MSMB, CCNB1IP1, CDH3, AZGP1, ALDH1A3, APOD, HEY1, HSPB8,
DUSP5, SLC6A14, NRIP3, HTRA1, CYP27A1, IRF8, NEDD9, NDRG2, AOC1, OAS1, ELF5, RGS10, GNAS, IKBKE, DEPP1, XIC, SERPINA3, PDLIM2, NKG7, S100B, PTP4A1, PTPRM, ECM1, FAM162A, WWTR1,
CLDN8, GBP1, TNNC1, PDLIM5, RARRES1, IL32, SCEL, GYPC, TARP, SLC2A10, MRPS33, TCIM, TRIM16, GPX3, CX3CL1, LPAR6, ME2, CHI3L2, TNFAIP3, IFIT5, GPX1, HMOX2, IFIT3, ALDH1A2, VLDLR,
CAPN3, ACP5, TNFAIP2, ANXA2P2, KCNN4, AKT3, CD200, MCAM, SLC5A6, IFI35, STOM, SPRED2, PEG3, SMPDL3A, FN1, SRPX2, SORBS1, ETFB, TRIP10, GZMA, CDH1, IFI6, NCOA4, PSMA7, ATP10A,
PACSIN2, ACSF2, NME4, ANXA6, CMAHP, GANAB, IFIT1, ADM, CCL20, MMP11, C1orf54, KLF2, BST2, CD83, FGF1, IER3, ABCG2, SLN, SNHG32, CTH, MT1HL1, TSPAN7, AMACR, TMEM208, MMP12,
SOX10, POLDIP2, MVP, MFGE8, CD69, KRT6A, CD1A, APOBEC3B, IL2RG, CXCL13, URM1, RPL36, DCHS1, XPO7, HAGH, RIN2, IER2, CLIC3, CREB3L1, LPXN, TGFBR3, LGALS2, BIN1, SLC22A3, RER1,
CIAO2B, SURF1, PPA1, GM2A, IFI44, LOC730101, RCAN1, VWA8, ATP6V0C, PLIN2, GGT1, TSPAN31, HSPB1, TUBB2A, CNTN1, CCNA2, ARHGAP15, COX4I1, TAF10, SAT1, ISLR, LY6D, SFTPA2, C7, A2M,
MITF, NDUFA3, EDN1, LETMD1, PDLIM3, RFTN1, ACAA1, PTPN7, PDZK1IP1, RPN2, STX12, PAM16, UGT2B28, S100A10, RALA, RGS1, LRIF1, FOS, CHP1, DPP4, GYG1, MX2, CSTB, CTSE

Decreased expression (250):
SSBP2 TXLNA SLC38A1 AUTS2 MAP7 SORL1 NBPF10 MMP3 SELENOP GAS6 PAFAH1B1 GREM1 MYB CLU WWC3 NTS NMU CHN1 FBN2 MMP2 RAD51AP1 ECT2 TMPRSS4 FOXM1 FBXO21
ZBTB18 CLC TOB1 FABP6 ANPEP MBOAT7 MYO5C F13A1 FGFR2 FBXO11 CPA3 FGFR3 STAT3 ISYNA1 CBX1 GOLGA8A ZNF423 GAB2 SERINC5 SIRT3 ZSCAN18 FBXL14 RESF1 XK CPT1A
TACC3 SLC30A1 COL4A5 PDGFC LRIG1 NOTCH2NLA LTBP1 HCRT STC1 ARMCX2 HMGB1 F2RL1 ANKRD11 CPE FOXF1 SLC7A11 NOTCH2 WT1 AGAP1 VAMP1 PDZD8 MECOM IKZF1 ETS2 UBE2E3
HEBP2 MB KDM5D RAB40B TBC1D16 PPP3CA SCGB1D2 UCP2 ATP5ME CFD TARDBP HMGN3 ID1 AKAP8 ZNF329 SYBU SNX13 PHF10 BLNK PRKCI DSE LGALS4 MATN2 TCF4 KANK2
YBX3 SH3BP4 PTGS1 TFF3 SYT1 HYOU1 ZMIZ1 STAB1 CKAP2 TMT1A HBB TRIB3 INSR KLHDC2 KIF23 PRR15L PKP4 KRAS FBXO5 GPSM2 UAP1 ELN CD209 FCGR3B REG1A
PIAS3 SCAF11 IARS2 PKP2 SFPQ PNN WASF1 FKBP9 THAP12 LEPR CTBP2 DNMT1 MTCL1 ASNS HMGN5 NEK2 BMP4 HHEX NSD2 CBX5 INPP5A ESR1 ARHGEF4 NELL2 ARNT2
NPTX2 ADGRE2 DCLK1 SAP30 DGCR8 SDHAP1 CCL2 BRD4 DBF4 AKR1C3 COL18A1 IFT57 CEBPA CREB1 CDC25B FAM117A HNRNPA1 CSF3R CHD4 ADGRA3 PTGS2 RERE SPON2 WDR19 TULP4
OLFM1 ALMS1 DEFA5 RPS6KA2 FIS1 APOB MYO10 TRIP13 THY1 FST ZNF217 NCAPG FIP1L1 RAP2B E2F8 SHC1 GATA2 PTP4A2 FBXL5 EIF1AY HTATSF1 UBXN2B CD9 SLC37A4 AGPAT5
HIP1 HNRNPR TIMELESS RBM6 MAP3K1 HBS1L PF4 HMGB3 ANKS1B PLCB1 SLC7A8 WDTC1 SOCS5 SKP2 MAF TNFRSF1A HOXD1 IFT122 PHKA2 PFDN4 ASS1 MCM7 VPS72 AGO1 HDGF
PRRC2A ANGPT2 DDAH1 SPC25 RAB11A ESYT1 KIF11 TPSAB1 PERP KIAA0232 OIP5 PLCB3 HAUS3 SEMA3C MCUB ADARB1 SKIC2 RASA4 HNRNPDL PFKM EREG ZNF165 VTCN1 PDE10A ALDH5A1

Gene set: DNLZ
DNL-type zinc finger.  (NCBI Entrez Gene Database, 728489)
Link: https://ncbi.nlm.nih.gov/gene/728489
